CPC014 A375 6H-hy-11004-10.0
Homo sapiens, Enrichr library LINCS L1000 Chem Pert

Set type: genes differentially expressed after treatment with a drug or compound
Resource: https://clue.io/

Up-regulated or higher (40):
ZSCAN12, MAPKBP1, ZNHIT6, IL17RC, ZNF79, NOC2L, ZNF783, ACO2, PTPN21, HTR3A, INVS, ATXN2L, BEX4, NAV2, TADA3, EHD2, RNF34, TG, ISL1, MEAK7, RPAP1, KCND3, CBLL1, DTX2, RRAGA,
WWC2, HUS1, NPM1, DCAF11, QTGAL, NCR1, PPIA, ZNHIT2, KIF18B, OR10J1, APOOL, PPFIBP2, METTL4, CCND2, INTS9

Down-regulated or lower (72):
ABCF2, ACSBG1, ADAM23, AKR1B1, ALX3, AMACR, AMIGO2, ANK2, APPBP2, AQP1, ARHGAP22, ARRB2, ASMTL, ATG10, ATP2C1, ATP6V0A2, ATXN2L, BCAT1, BCR, BHLHE40, BMP1, BRS3, BTD, BTF3, CA4,
CACYBP, CARMIL1, CD44, CDC40, CDKN2A, CDKN2D, CDV3, CENPS, CEP131, CEP290, CHMP1B, CPNE6, DSG2, ENTPD4, ERAP1, F10, FAM149B1, FUBP1, GFPT2, GHITM, GPC4, GPR153, GTF3C2, GYG2, H2BC8,
HCN2, HDAC6, HLA-DMA, HSD17B11, IL4R, LETM1, LINC01565, MBOAT7, MCM3, MTCL1, MTERF3, NAXD, PHGDH, PTPN1, RSRP1, RXYLT1, SH3BP5, SLC14A2, SLC27A3, TANC2, TSPAN3, ZNF821
